Organism: Mus musculus
Source: Enrichr library Gene Perturbations from GEO
Set type: genes differentially expressed after knockdown, knockout, mutation or overexpression of the named gene
Resource: http://www.ncbi.nlm.nih.gov/geo/

Up-regulated or higher (372):
1110059E24Rik, 1700018B24Rik, 2610528J11Rik, 3830403N18Rik, A2m, Abca7, Abcb1b, Abcc8, Abhd3, Acot1, Acp5, Acsl6, Acss2, Adm, Adrb2, Adss1, Afg1l, AI503316, Aldh6a1, Aldoc, Alox12b, Ampd3, Anxa2, Anxa5, Anxa8,
Aoc3, Aox4, Ap1m2, Apaf1, Apoc1, Appl2, Aqp3, Arap2, Arhgef16, Armh4, Arrdc4, Asz1, Atg10, Atp12a, Atp6v0a4, Aurkc, Bhlhe40, Bnip3, Bnip3l, Bsg, Btg1, Btg2, C77405, C80425, Ca12,
Ca8, Cadm4, Cald1, Calml4, Casp6, Casp8, Cbln1, Ccdc88a, Ccng1, Ccng2, Ccpg1, Cd302, Cd55, Cd81, Cd9, Cdc50b, Cdcp1, Cdkn1a, Cdkn2a, Celf2, Celsr1, Cep15, Cgref1, Cib2, Cldn4,
Cldn6, Cldn7, Cln6, Clpb, Clybl, Copz2, Coq8a, Cox6b2, Crabp1, Crabp2, Crb3, Crebrf, Creg1, Crip1, Cripto, Crlf1, Crlf2, Crtac1, Cryab, Crym, Cstb, Ctbs, Ctsc, Ctsh, Cyba,
Cyct, Cyfip2, Cpn1, Cyp2s1, Dapk2, Dazl, Dcxr, Ddit4, Ddit4l, Dhrs7, Dner, Drc3, Dsc2, Dsp, Dynlt3, Edem2, Efhd1, Egln1, Eif1ad6, Elf3, Elovl2, Elovl7, Enpp5, Epb41l5, Epcam,
Ephx1, Ercc5, Esrp1, F5, Fabp3, Fah, Fbxo2, Fgg, Fggy, Fkbp4, Flnb, Fos, Frs3, Fthl17-ps1, Fut9, Fxyd5, Gaa, Gad1, Gas5, Gas6, Gask1b, Gch1, Gm14632, Gm15085, Gm2897,
Gm2a, Gm3373, Gm4076, Gng12, Gpa33, Gpx2, Gpx3, Greb1, Gsn, Gstk1, Guca1a, Gyg1, H2-Q2, H2-Q7, H2-T13, Hacd4, Hacl1, Hexa, Hjurp, Hmgn3, Hormad1, Hoxc13, Hpcal1, Hpn, Hspa4l,
Hspb2, Htra1, Ier3, Igdcc4, Igf2r, Igfbp2, Igfbp4, Il10rb, Irf6, Irf8, Itih5, Itm2a, Kcnk1, Kdelr3, Kit, Klf4, Klhl13, Klk1, Krt18, Krt19, Krt7, Krt8, Lad1, Lama1, Lamb3,
Ldhc, Lgr6, Lnx1, Loxl2, Lpin1, Lrriq4, Ly6h, Macrod1, Magea13, Mal2, Malat1, Mapk13, Marveld2, Matn3, Mfge8, Mgarp, Misp, Mlf1, Mlxipl, Mme, Mmp2, Moxd1, Mt1, Mt2, Psap,
Mybl1, Myh3, Myl2, Myl4, Naxe, Ndrg1, Ndrg2, Nectin4, Nlrp4c, Npl, Nr3c1, Ocln, P4ha1, P4ha2, Pacsin1, Padi2, Padi3, Parm1, Pdcd4, Pdcl, Pde8a, Pdha2, Pdk4, Pdlim4, Pecam1,
Pepf, Perp, Pfkl, Ggt1, Pgm2, Phlda3, Pigyl, Pla2g12b, Pla2g4a, Plaat3, Plek2, Plekha2, Plekhh1, Plk2, Plod2, Pls1, Plxdc1, Pm20d1, Pmaip1, Pnliprp2, Pon3, Ppp3cc, Pramel3d, Prkcb, Prph,
Ptgs2, Ptpn14, Ptprv, Pygl, Pzp2, Qpct, Rab17, Rab25, Rab26os, Rb1, Rbp1, Rdh11, Retreg1, Rgcc, Rgs10, Rhbdd1, Rhox2a, Ripply3, Rnase4, Rnaset2a, Rnf128, Rnpep, Rsph3b, Rtkn, S100a11,
S100a13, S100a6, Sapcd1, Scml2, Sdc4, Sdcbp2, Selenbp1, Serpinb1a, Serpinb5, Serpinb6c, Serpine2, Sgce, Slc12a6, Slc16a3, Slc1a1, Slc22a7, Slc25a23, Slc2a1, Slc2a3, Slc39a11, Slc40a1, Slc44a3, Slc4a7, Slc60a1, Slc66a3,
Smc1b, Snord47, Sord, Spag1, Specc1, St14, St8sia1, Stag3, Stard8, Stk26, Stra8, Susd4, Sycp3, Taf7l, Tbc1d8, Tcl1, Tek, Tes, Tgm2, Timm8a2, Tjp3, Tm6sf1, Tmed3, Tmem45b, Tmlhe,
Tmprss13, Tmtc4, Tnfsf9, Trappc6a, Trim29, Trp53inp1, Tspan13, Tstd1, Txnip, Usp17la, Usp26, Vegfd, Vopp1, Vwf, Wfdc2, Wif1, Wnt6, Xlr3b, Xlr4c, Xlr5a, Zdhhc2, Zfp54

Down-regulated or lower (228):
2210409E12Rik 2310011J03Rik 3110009E18Rik A630072M18Rik Aard Acyp2 Adipoq Aff4 Aldh1b1 Alg13 Ampd2 Aoah Arid3a Arxes1 AU020206 Bag5 Bcl11a Bud31 Ca3 Cachd1 Ccdc106 Ccnd1 Ccnd2 Ccne1 Ccnj
Cdc42se1 Cdh2 Cfl2 Chac1 Clnk Cops8 Crmp1 Crtap Crybg3 Cyb5r4 D17H6S56E-5 Dbp Ddx3y Ddx51 Dhrs4 Dido1 Dmrt1 Dnaja1 Dnajc30 Dnmt3a Dppa2 Dusp6 Egr1 Eme1 En2
Eno3 Epas1 Epop Etv1 Etv6 Ext1 Faap24 Fblim1 Fgf17 Fgf18 Fhod3 Fiz1 Fjx1 Fkbpl Fst Gap43 Gbx2 Gli1 Gmppb Gnat2 Gpatch4 Gpt2 Gripap1 Gtf3c6 Hgh1
Hmces Hmga2 Hsph1 Id1 Iffo2 Ift22 Ift70a1 Ift70b Impact Ina Ino80c Ino80e Ints6 Irgm1 Kifc3 Kin Lck Lcmt2 Leng1 Lmo4 LOC100048499 LOC100504708 LOC100504837 Lpar4 Lrp2
Lrrc14 Luc7l Luc7l3 Map2k5 Marcks Mat2a Mcf2 Mest Midn Pfn2 Mrm2 Msantd2 Msrb2 Myadm Mylpf Myo10 Myrf Nab2 Nap1l2 Nefh Nefl Nfkbie Myc Nopchap1 Notum
Nqo1 Nr0b1 Nsmaf Ntn1 Nubp2 Oas1a Id3 Mia P3h4 Pakap Pcbp4 Pdgfc Pes1 Pim2 Plekhf1 Pmm2 Pnp Pnp2 Pou3f1 Ppp1r11 Ppp1r18 Ppp2r5a Prkca Prmt6 Prr3
Ptch2 Qser1 Rap1b Rasa2 Rccd1 Rims2 Rrp7a Rrp8 Sall2 Spic Sfmbt2 Sgk2 Sh3gl2 She Shf Shisa2 Sinhcaf Sirt1 Six1 Slc27a2 Slc4a2 Slc6a15 Slc7a3 Slc7a7 Sox11
Spink1 Spsb4 Spta1 Stk11ip Stk16 Stmn3 Tbcc Tceal8 Tdrd3 Tenm4 Tia1 Timcc Tmem42 Tnfsf11 Toe1 Trappc13 Trh Trim2 Trim39 Trir Trp53rkb Ttn Ttpa Ubald1 Ube2j1
Ubxn2b Vps52 Wsb1 Zbtb12 Zbtb22 Zbtb37 Zbtb45 Zfp119a Zfp418 Zfp423 Zfp428 Zfp521 Zfp553 Zfp566 Zfp617 Zfp709 Zfp747l1 Zfp84 Zfp871 Zfp90 Zfp932 Zfp936 Zfp94 Zfp959 Zgpat
Zic2 Zic5 Znhit2

Set: Arid3a KD mouse GSE56853 sample 1337
Study: GSE56853
